Gene list: Length-Dependent Misregulation Rett Syndrome GSE60077 1
Species: Mus musculus
Database: Enrichr library RNAseq Automatic GEO Signatures Mouse
Study: GSE60077
Set type: genes differentially expressed between conditions of a GEO RNA-seq study

Up-regulated or higher (250):
Olfm3, Parm1, Meis2, Slc17a6, Mbp, Bcas1, Mybpc1, Gm13835, Irf2bp2, Fmn1, Pacsin2, Dpy19l1, Dnajb2, Opalin, Glo1-ps, Utrn, Rgs17, Gm28042, Tanc1, Eepd1, Nr3c2, Bcat1, Fam234b, Fam53b, Aspa,
Scn1a, Gldc, Sh3rf1, Tnfrsf21, Cdh6, Hs3st2, Galnt7, Sh3d19, Plpp1, Pllp, 5730409E04Rik, Stim2, Peg10, Bcl11b, Dop1b, Insyn2a, Camk1d, Ankrd33b, Scd1, Gjb1, Scn5a, Robo1, Ttyh2, Map3k20, Clcn6,
Plcb4, Gm14150, Inpp5f, Zdbf2, Cldn11, Mbnl1, Etv1, Epb41l4b, Tshz2, Clstn2, Atmin, Fat1, Elmo1, Cabp7, Esyt1, Rpl13-ps6, Nr4a2, Pcbp3, Cdh4, Jak1, Lrch1, Entrep2, Ier5, Akap12, Mob3b,
Col25a1, Ptbp3, Itpr1, Man1a, Lsamp, Plod2, Kcna1, Focad, Rbfox1, Prr18, Sh3kbp1, Auts2, Mast4, H2ac21, St6galnac5, Bub1b, Pygm, Mturn, Specc1, Crtac1, Rims3, Fhdc1, Foxp1, Evi2a, Asic2,
Tmem278, Grik4, Ahi1, Ptgfrn, Mag, Plp1, Ttc39b, Tspan5, Col6a1, Drd1, Lifr, Myo1b, Ppp1r1b, Pcdh7, Efhd2, Jarid2, Pbx3, Gprasp2, Crhbp, Mctp2, Zfp516, Faim2, Prickle1, Sox4, Peak1,
Sntb2, Chst15, Magi1, Papln, Cntnap4, Deptor, Plekha5, Sema5a, Slit1, Zfp608, Arhgap10, Plagl1, Micu1, Dnm3, Ptpn14, Kcnab2, Bcor, Sdk1, Gpr101, Ctnna2, Apbb2, Pcdh9, Rgs9, Slc16a1, Col5a1,
Gfra1, Samd5, Tpd52, Tshz1, Syt2, Pnkd, Lhfpl2, Tmeff2, Plekha7, Adamts4, Kcns1, Fermt2, B3galt5, Ugt8a, Runx2, Fgfr2, Epb41, Hapln2, Prkca, Fat3, Scn4b, Lmo3, Slc36a4, Mtss1, Rasgrf1,
Sox5, Insig1, Gab1, Lrig1, Nap1l5, Vwc2l, Gm9816, Anks1, Epha7, Dclk2, Mmgt2, Ldlrad3, Fam43a, Afap1l1, Dcc, Smyd3, Ank1, Elovl2, Plch2, Chrna7, Ermn, Tenm3, Sh3bgrl2, Aff2, Kcnj8,
Vamp1, Slc8a1, Tmem63a, Cntn5, Il33, Gpr37, Fstl4, Zfp385b, Hcn1, Atrnl1, Osbpl3, Snrpn, Insc, Gm7729, Camk2d, Rora, Hs6st2, Mcu, Thsd7b, Tbr1, Rbms3, Gcnt2, Pcsk6, Adgrl2, Bmper,
Sipa1l2, Slc8b1, Fosl2, Pvalb, Irs2, Cnp, Nell1, Ptprt, Epha3, Sox10, Cdr2, Irak1, Peg3, Dzip1, Pcdh17, Inhbb, Sptb, Sema6d, Fndc3b, Cds1, Zmat4, Prag1, Gm7206, Map4k4, Esrrg

Down-regulated or lower (250):
Efcab12 Arhgef25 Lrp13 Dhx40 Bmp1 Acot2 Ephb6 Ptk2b Mxd4 Cgref1 Igfbp5 Ntf3 Scp2-ps2 Tmem82 Glp2r Mycl Tnfrsf8 Mdfic2 Kcnv1 Atp6ap1l Cd34 Rnd1 Ppp1r18 Tiam2 Ca4
Rhbdl3 Igfbp2 Zfp821 Fst Bbln Endou Zfp811 Vmn2r87 Ccdc138 Echdc2 Alox12b Gm11839 D630023F18Rik Pglyrp1 Rspo1 Plppr4 Telo2 Ildr2 Slx1b Gpd1 Sh2d4b Cdh19 Clcf1 Eml6 RP23-145I16.3
Slc8a2 Frzb Dkkl1 Lzts1 Cplx3 Myo5b Reln Vstm2a Drc1 Nudt1 Ccnd1 Epn3 Nptxr Shisa4 Inha Lamc3 Stc1 Rspo3 Camkv Cacna1g Rab26 Tmtc4 Palmd Slc2a1 Hkdc1
Cdk18 Mical2 Plk5 Tac1 Robo3 Postn Zc3h11a Mrc2 Gm14442 Gm15793 Ccl19 Pdgfc Itih5 Mfge8 Zfp945 Scn3b Trpv6 Unc13b Tacr3 Stra6 Ankrd63 Dbpht2 Scg3 Dgka Tmprss7
Rcor2 Xdh Shank2 Trbc2 Mecp2 Clec18a Lyve1 Samd14 Adamtsl2 Cfap57 Syt6 Klhdc8b Sprn Pla2g4b Met Enkur Abr Ephx2 Asic4 Hr Sub1 Myh7 Ptn Spag6l Rcn1
mt-Nd3 Slitrk2 Hpcal4 Glra3 Tnnc1 Nppc Dll1 Zfp976 Prg4 Opn3 Pkp2 9330132A10Rik Cacnb3 Pkd1l3 Ccn3 Mc4r Coch Strip2 Rras2 Gm3005 Fgf11 Marchf4 Gm45140 Mfsd2a Gm8719
Susd5 Sertad4b mt-Nd4 Mat2b Cttn C1ra Adra2a Ppef1 Abca8a Serpina3n Dnai4 Cyria Grin2d Slc25a34 Ece2 Wnt10b AW551984 Ypel1 Kirrel2 Cfap54 Trpc6 Ramp3 Adamts1 Zfp97 Tgm3
Plxna2 Npr3 Arhgdig Slc29a4 Slc6a7 Pak6 Cacna1h Kcnk4 Tcn2 Gabbr2 Rin1 AF529169 Aldh1a3 Gm14418 Mettl27 Rragd Cfap65 Nmbr Mst1r Hnmt Igsf9 Wls Mctp1 Htr1a Spock3
4930447C04Rik Myl4 Syt7 Septin3 Dnah7c Lrg1 Xlr3a Chrna6 Vip Klhl14 Rnf112 Potefam3b Cyp4f15 Cntn6 Smc2 Oxtr Calb2 Gm3696 Lix1 Kcnj4 Grp Phactr3 Nol4 Gm8281 Zbbx
mt-Nd5 Nkd1 Urah Fn1 Ptprf Insyn1 Flna Vcan Map3k6 Fgf10 Necab3 Serpinb8 Gad2 Cnnm1 Kazald1 Pierce1 Olfm2 Penk Marcksl1 Mertk Baiap3 Gap43 RP24-560O24.2 Coro1a Ngb
